Set: SIRT2
Species: Homo sapiens
Database: Harmonizome dataset CM4AI KOLF21J CRISPRi Gene Perturbation Atlas
Description: sirtuin 2. This gene encodes a member of the sirtuin family of proteins, homologs to the yeast Sir2 protein. Members of the sirtuin family are characterized by a sirtuin core domain and grouped into four classes. The functions of human sirtuins have not yet been determined; however, yeast sirtuin proteins are known to regulate epigenetic gene silencing and suppress recombination of rDNA. Studies suggest that the human sirtuins may function as intracellular regulatory proteins with mono-ADP-ribosyltransferase activity. The protein encoded by this gene is included in class I of the sirtuin family. Several transcript variants are resulted from alternative splicing of this gene. [provided by RefSeq, Jul 2010] (NCBI Entrez Gene Database, 22933)
Set type: gene perturbation
Association: gene-gene perturbation associations by differential expression of gene A following perturbation of gene B
Measurement: gene expression by RNA-seq

Increased expression (248):
MINDY4B DDX43 EFCAB3 HTR1B GFI1 BTBD19 EXOC3L1 ASCL5 UTS2 TLE6 VWA3A F5 EMP1 CDH10 OASL TGM1 CHRD MPL PLA2G2A CXCL14 PCDHGB2 TAFA3 ITGAM CCL25 AGT
PDE6G HLX SIX6 FAM43B HNF4A TAS2R39 SNX20 KLF17 CLDN5 LBHD1 HHEX IL1R2 KLHL33 RASL10A DNAJC5G TLX2 SSTR3 MFAP5 FHL5 PCDHGA12 ADAMTSL5 ACVRL1 ZNF556 SLC28A2 CPB1
MUSK PAX2 DNAJC5B SLC5A6 MS4A4E SIGLECL1 TMEM176B TSGA13 NCF1 SLC25A41 EPB42 FAM3A TTLL8 SPMIP9 MCHR2 CLDN16 CXCL13 HTRA4 STX11 SPRR2E FMO2 PKD2L1 PLCZ1 UNC93A GIPC3
SLC7A13 WASL-DT CSP2 C8orf90 OOSP4A GREP1 CPHXL GSTT4 DYNLT4 DNAI7 ADRB1 PROC TREX2 SLC45A2 PGC REC114 MYH15 SCRT1 LOC124906892 MSX2 CATSPER3 CLIP4 TBX3 CFAP45 ZFP3
MYEOV HSPA6 PRDM7 ZG16B LRRN4CL HNF1B NPIPB7 IL1R1 SBSN HPR PCGF6 TGM5 PGR OTOP2 DLX5 KRT3 AKR1B15 CD200R1 CPA1 SHOX2 ANKRD62 ALOX15B MC5R SLCO1C1 TEX35
NNMT CD8A LAMP5 TDRD10 WFDC10A KCNJ15 MRLN ERICH6 CAMK2B PRM1 SPATA3 PRMT2 LYL1 ISL1 SLC22A24 P2RX2 RNASE11 ANKRD65 CRYBB3 RGS18 EDN2 CST1 POF1B OCM DQX1
SERPINB11 RSPH10B2 CYP24A1 TMEM215 GDAP1L1 STRC HIC1 AMIGO3 IL18R1 SPAG6 KRTAP13-4 CAPSL SPAG8 KCNA5 SLC22A7 MYADML2 SLC25A31 TBATA LOXHD1 CHST9 PTGS2 RIIAD1 NWD2 FAM151A NRGN
ZBTB26 FGF7 RPUSD2 CENPE BHLHA15 HTR2B LINGO2 SLC2A4RG RALGPS2 SEL1L FBXO45 CAT ZFP1 SLC25A44 CDH3 PLD5 MTA1 LCP1 ADPRS RREB1 ANO5 DNAJC25 DMC1 NR1H2 CLDN22
FGF21 CTXND1 CYTH3 NOD2 PIK3CD ARF4 CIC ANAPC16 ATAD5 BHLHE40 LONP1 MRPL23 PSMD4 PTPRZ1 SOD1 ASTN2 IL17RE KLHL21 RAB12 WNK2 MYD88 GAMT TAFA2 ZNF311 MED4
KLHL14 NSUN3 TBK1 LOC124903233 EPRS1 RPS6KA1 RCHY1 TNMD FEZF1 FABP6 LIMD2 PSMG1 TMCO1 TUBB3 SNRNP27 E2F6 ADGRG2 FTO LRRC28 ZNF35 HCN3 GTPBP1 EID2

Decreased expression (127):
NOX3, TRPV3, GPR183, MCF2, ACTA1, IPCEF1, GARIN2, PROKR1, RAD51AP2, HCRT, KHNYN, CD177, C1orf146, AMER2, RPH3A, PAX3, MYO1A, ACOT12, LKAAEAR1, CD68, CD86, TRPM1, POTEJ, TMEM217, ZNF804A,
INCA1, SPEF1, TMEM106C, MAGIX, PXDC1, NSG2, SYCP2, FAM178B, ISM2, KCNF1, DPF3, ALDH3A1, ERAS, CDH22, TMEM200B, LYPD1, FSBP, PRICKLE3, SLCO2A1, ALDH7A1, GIP, FAM13C, URI1, HFE, MSR1,
PCNX3, MCOLN2, RFX1, SMAD7, POLL, TMEM201, COQ6, MTERF4, LIMS2, MCAT, ACOXL, WDFY3, C11orf52, TMPRSS9, PLEKHH2, CRTC3, ZNF320, SLC9A9, CD44, NOL4, RBM20, ARL2, RMDN3, PIK3R3, SERPINF2,
ELL3, PHETA2, CHST1, HCFC1R1, ATR, SEM1, ZNF597, PARP2, ZNF682, BORCS6, CLDN23, DXO, OLFML2B, MCC, NOSIP, ARHGEF18, APTX, RBMS1, MLXIPL, OSBPL9, KANSL2, STPG4, PLOD1, SGSH, TRAPPC8,
HIGD2A, DLD, IGLON5, P3H2, YOD1, SYNJ2BP, H2AC21, MAT1A, COL8A1, NXPH1, CCDC110, MYOZ3, SYBU, TEKTIP1, ALDH1L1, STARD5, IL11, CRLF1, WDR26, ASNS, DPP7, TRIB3, DTX2, GRM7, TLE5,
HOOK3, ZNF706
